Organism: Homo sapiens
Source: BioGRID ORCS
Library: CRISPRn Minipool (Murphy, 2017) (CRISPRn, knockout, Cas9)
Format: Pool, phenotype screen
Genes scored: 1120
Analysis: DESeq2
Hit criterion: Score.1 (Log2) < -1.0
Study: Goodwin JM (2017), PMID 28877469

Hits (93):
- MTOR (mechanistic target of rapamycin kinase): Log2 -3.25
- PDPK1 (3-phosphoinositide dependent protein kinase 1): Log2 -3.65
- RHEB (Ras homolog, mTORC1 binding): Log2 -3.51
- NFE2L2 (NFE2 like bZIP transcription factor 2): Log2 -3.05
- RAB5C (RAB5C, member RAS oncogene family): Log2 -2.73
- RPTOR (regulatory associated protein of MTOR complex 1): Log2 -2.7
- YY1 (YY1 transcription factor): Log2 -2.45
- ACTA1 (actin alpha 1, skeletal muscle): Log2 -2.39
- CSNK2B (casein kinase 2 beta): Log2 -2.03
- GSPT1 (G1 to S phase transition 1): Log2 -2.31
- PTPN23 (protein tyrosine phosphatase non-receptor type 23): Log2 -2.19
- TSC22D2 (TSC22 domain family member 2): Log2 -2.15
- NBAS (NBAS subunit of NRZ tethering complex): Log2 -2.14
- RBSN (rabenosyn, RAB effector): Log2 -2.09
- HGS (hepatocyte growth factor-regulated tyrosine kinase substrate): Log2 -1.77
- MCTP1 (multiple C2 and transmembrane domain containing 1): Log2 -1.96
- TELO2 (telomere maintenance 2): Log2 -1.62
- SLC7A11 (solute carrier family 7 member 11): Log2 -1.91
- FERMT2 (FERM domain containing kindlin 2): Log2 -1.89
- SAMM50 (SAMM50 sorting and assembly machinery component): Log2 -1.86
- ACTR3 (actin related protein 3): Log2 -1.85
- RICTOR (RPTOR independent companion of MTOR complex 2): Log2 -1.83
- CDC42 (cell division cycle 42): Log2 -1.82
- VPS25 (vacuolar protein sorting 25 homolog): Log2 -1.81
- MBNL1 (muscleblind like splicing regulator 1): Log2 -1.75
- TTI1 (TELO2 interacting protein 1): Log2 -1.73
- ACTB (actin beta): Log2 -1.66
- CSNK2A1 (casein kinase 2 alpha 1): Log2 -1.66
- ELOB (elongin B): Log2 -1.22
- AMBRA1 (autophagy and beclin 1 regulator 1): Log2 -1.61
- FAM170A (family with sequence similarity 170 member A): Log2 -1.59
- AFF4 (ALF transcription elongation factor 4): Log2 -1.15
- TTI2 (TELO2 interacting protein 2): Log2 -1.56
- ELOC (elongin C): Log2 -1.54
- USP8 (ubiquitin specific peptidase 8): Log2 -1.52
- RAC1 (Rac family small GTPase 1): Log2 -1.51
- CCNC (cyclin C): Log2 -1.48
- MLST8 (MTOR associated protein MLST8): Log2 -1.48
- NELFCD (negative elongation factor complex member C/D): Log2 -1.46
- METTL14 (methyltransferase 14, N6-adenosine-methyltransferase non-catalytic subunit): Log2 -1.4
- EIF5A (eukaryotic translation initiation factor 5A): Log2 -1.43
- EIF5AL1 (eukaryotic translation initiation factor 5A like 1): Log2 -1.43
- NAA15 (N-alpha-acetyltransferase 15, NatA auxiliary subunit): Log2 -1.42
- PGGT1B (protein geranylgeranyltransferase type I subunit beta): Log2 -1.4
- ACTR3B (actin related protein 3B): Log2 -1.37
- RUVBL1 (RuvB like AAA ATPase 1): Log2 -1.37
- ALG14 (ALG14 UDP-N-acetylglucosaminyltransferase subunit): Log2 -1.34
- TFAP4 (transcription factor AP-4): Log2 -1.32
- TADA2B (transcriptional adaptor 2B): Log2 -1.27
- MAPKAP1 (MAPK associated protein 1): Log2 -1.27
- MED24 (mediator complex subunit 24): Log2 -1.27
- PI4KA (phosphatidylinositol 4-kinase alpha): Log2 -1.25
- IPO9 (importin 9): Log2 -1.25
- DYRK1A (dual specificity tyrosine phosphorylation regulated kinase 1A): Log2 -1.24
- TIMM17A (translocase of inner mitochondrial membrane 17A): Log2 -1.23
- PTK2 (protein tyrosine kinase 2): Log2 -1.22
- COP1 (COP1 E3 ubiquitin ligase): Log2 -1.22
- PRELID1 (PRELI domain containing 1): Log2 -1.21
- THG1L (tRNA-histidine guanylyltransferase 1 like): Log2 -1.21
- CEP43 (centrosomal protein 43): Log2 -1.21
- ARPC4 (actin related protein 2/3 complex subunit 4): Log2 -1.21
- UGCG (UDP-glucose ceramide glucosyltransferase): Log2 -1.21
- ALG2 (ALG2 alpha-1,3/1,6-mannosyltransferase): Log2 -1.19
- MED19 (mediator complex subunit 19): Log2 -1.18
- ARID1A (AT-rich interaction domain 1A): Log2 -1.18
- VPS8 (VPS8 subunit of CORVET complex): Log2 -1.17
- DCAF7 (DDB1 and CUL4 associated factor 7): Log2 -1.17
- UBR5 (ubiquitin protein ligase E3 component n-recognin 5): Log2 -1.16
- TIMM13 (translocase of inner mitochondrial membrane 13): Log2 -1.16
- UBAP1 (ubiquitin associated protein 1): Log2 -1.14
- ELAC2 (elaC ribonuclease Z 2): Log2 -1.14
- ELOA (elongin A): Log2 -1.14
- MED13 (mediator complex subunit 13): Log2 -1.13
- GRPEL1 (GrpE like 1, mitochondrial): Log2 -1.13
- CSNK1A1 (casein kinase 1 alpha 1): Log2 -1.12
- MED28 (mediator complex subunit 28): Log2 -1.12
- MED1 (mediator complex subunit 1): Log2 -1.11
- INO80E (INO80 complex subunit E): Log2 -1.11
- DENR (density regulated re-initiation and release factor): Log2 -1.1
- PAM16 (presequence translocase associated motor 16): Log2 -1.09
- ALG1 (ALG1 chitobiosyldiphosphodolichol beta-mannosyltransferase): Log2 -1.07
- NF1 (neurofibromin 1): Log2 -1.06
- BBX (BBX high mobility group box domain containing): Log2 -1.05
- WARS1 (tryptophanyl-tRNA synthetase 1): Log2 -1.04
- ZNRF3 (zinc and ring finger 3): Log2 -1.04
- MED12 (mediator complex subunit 12): Log2 -1.04
- DOHH (deoxyhypusine hydroxylase): Log2 -1.04
- XRCC6 (X-ray repair cross complementing 6): Log2 -1.04
- NELFA (negative elongation factor complex member A): Log2 -1.04
- GNB1L (G protein subunit beta 1 like): Log2 -1.03
- CREBBP (CREB binding lysine acetyltransferase): Log2 -1.01
- ZPR1 (ZPR1 zinc finger): Log2 -1.01
- PDCL (phosducin like): Log2 -1.01

Screen: Regulators of autophagy in the absence of FIP200 in H4
targeted mini-pool screen for genes whose depletion results in decreased p62 levels as determined by GFP-tag and FACS sorting in a FIP200 knock-out background
Cells: H4 (Glioma Cell Line)
Setup: Timecourse, 7 Days
Phenotype: protein/peptide accumulation
